Organism: Homo sapiens
Source: Enrichr library LINCS L1000 Chem Pert
Set type: genes differentially expressed after treatment with a drug or compound
Resource: https://clue.io/

Up-regulated or higher (126):
- DNAJC6 (DnaJ heat shock protein family (Hsp40) member C6)
- ALOX5AP (arachidonate 5-lipoxygenase activating protein)
- JPT2 (Jupiter microtubule associated homolog 2)
- ALDH2 (aldehyde dehydrogenase 2 family member)
- DRD1 (dopamine receptor D1)
- PTK2B (protein tyrosine kinase 2 beta)
- ALDH4A1 (aldehyde dehydrogenase 4 family member A1)
- DCAF11 (DDB1 and CUL4 associated factor 11)
- GPR12 (G protein-coupled receptor 12)
- EPN2 (epsin 2)
- SCRN1 (secernin 1)
- PARP2 (poly(ADP-ribose) polymerase 2)
- GNB5 (G protein subunit beta 5)
- PRKAR1A (protein kinase cAMP-dependent type I regulatory subunit alpha)
- HLF (HLF transcription factor, PAR bZIP family member)
- MAIP1 (matrix AAA peptidase interacting protein 1)
- PRKAG2 (protein kinase AMP-activated non-catalytic subunit gamma 2)
- NOTCH1 (notch receptor 1)
- FOXF1 (forkhead box F1)
- ARHGAP28 (Rho GTPase activating protein 28)
- GATA1 (GATA binding protein 1)
- ALDH7A1 (aldehyde dehydrogenase 7 family member A1)
- CDC14A (cell division cycle 14A)
- CCDC144A (coiled-coil domain containing 144A)
- PID1 (phosphotyrosine interaction domain containing 1)
- ARHGEF3 (Rho guanine nucleotide exchange factor 3)
- FDFT1 (farnesyl-diphosphate farnesyltransferase 1)
- PTGDR (prostaglandin D2 receptor)
- DTX2 (deltex E3 ubiquitin ligase 2)
- BCAT2 (branched chain amino acid transaminase 2)
- DNMT3L (DNA methyltransferase 3 like)
- DHX9 (DExH-box helicase 9)
- ANP32A (acidic nuclear phosphoprotein 32 family member A)
- COPS8 (COP9 signalosome subunit 8)
- KAT8 (lysine acetyltransferase 8)
- DARS1 (aspartyl-tRNA synthetase 1)
- QTRT2 (queuine tRNA-ribosyltransferase accessory subunit 2)
- CEP76 (centrosomal protein 76)
- HPCAL4 (hippocalcin like 4)
- SMC1A (structural maintenance of chromosomes 1A)
- POLD4 (DNA polymerase delta 4, accessory subunit)
- AVP (arginine vasopressin)
- APOBEC3G (apolipoprotein B mRNA editing enzyme catalytic subunit 3G)
- ATP5F1D (ATP synthase F1 subunit delta)
- COQ8A (coenzyme Q8A)
- BMP3 (bone morphogenetic protein 3)
- ADCY9 (adenylate cyclase 9)
- ZNF821 (zinc finger protein 821)
- CETN1 (centrin 1)
- C5 (complement C5)
- FSCN1 (fascin actin-bundling protein 1)
- AK2 (adenylate kinase 2)
- MNAT1 (MNAT1 component of CDK activating kinase)
- NPM3 (nucleophosmin/nucleoplasmin 3)
- C2CD5 (C2 calcium dependent domain containing 5)
- MFSD1 (major facilitator superfamily domain containing 1)
- LDB1 (LIM domain binding 1)
- RBM15B (RNA binding motif protein 15B)
- EDNRB (endothelin receptor type B)
- ATP5MG (ATP synthase membrane subunit g)
- CTF1 (cardiotrophin 1)
- XPNPEP2 (X-prolyl aminopeptidase 2)
- HCG4B (HLA complex group 4B)
- CACYBP (calcyclin binding protein)
- SLC1A4 (solute carrier family 1 member 4)
- CORT (cortistatin)
- TCERG1 (transcription elongation regulator 1)
- CHN2 (chimerin 2)
- HDC (histidine decarboxylase)
- COL1A1 (collagen type I alpha 1 chain)
- PPP2R5B (protein phosphatase 2 regulatory subunit B'beta)
- RAC2 (Rac family small GTPase 2)
- ATAD2 (ATPase family AAA domain containing 2)
- FOXG1 (forkhead box G1)
- GAR1 (GAR1 ribonucleoprotein)
- SCYL3 (SCY1 like pseudokinase 3)
- AKR1C2 (aldo-keto reductase family 1 member C2)
- BATF (basic leucine zipper ATF-like transcription factor)
- CBFA2T2 (CBFA2/RUNX1 partner transcriptional co-repressor 2)
- ATP2A3 (ATPase sarcoplasmic/endoplasmic reticulum Ca2+ transporting 3)
- KRT31 (keratin 31)
- ASCC1 (activating signal cointegrator 1 complex subunit 1)
- IL6ST (interleukin 6 cytokine family signal transducer)
- BFAR (bifunctional apoptosis regulator)
- OR10J1 (olfactory receptor family 10 subfamily J member 1)
- DSG2 (desmoglein 2)
- LSM14A (LSM14A mRNA processing body assembly factor)
- ACTL7A (actin like 7A)
- ATP13A1 (ATPase 13A1)
- CCL25 (C-C motif chemokine ligand 25)
- CARD10 (caspase recruitment domain family member 10)
- KAT2B (lysine acetyltransferase 2B)
- CXXC1 (CXXC finger protein 1)
- DLGAP4 (DLG associated protein 4)
- COPS7A (COP9 signalosome subunit 7A)
- BEX4 (brain expressed X-linked 4)
- CD33 (CD33 molecule)
- ADH5 (alcohol dehydrogenase 5 (class III), chi polypeptide)
- ZNF132 (zinc finger protein 132)
- NPRL3 (NPR3 like, GATOR1 complex subunit)
- COMT (catechol-O-methyltransferase)
- ADAMTS7 (ADAM metallopeptidase with thrombospondin type 1 motif 7)
- HSPA9 (heat shock protein family A (Hsp70) member 9)
- ZWILCH (zwilch kinetochore protein)
- EFCAB11 (EF-hand calcium binding domain 11)
- AFF1 (ALF transcription elongation factor 1)
- KDM3A (lysine demethylase 3A)
- ATXN10 (ataxin 10)
- GJB5 (gap junction protein beta 5)
- ARID3B (AT-rich interaction domain 3B)
- PLS1 (plastin 1)
- NPM1 (nucleophosmin 1)
- CDC14B (cell division cycle 14B)
- DIO3 (iodothyronine deiodinase 3)
- P3H2 (prolyl 3-hydroxylase 2)
- CHRDL1 (chordin like 1)
- JUN (Jun proto-oncogene, AP-1 transcription factor subunit)
- CLN5 (CLN5 lysosomal BMP synthase)
- PARD3 (par-3 family cell polarity regulator)
- SQOR (sulfide quinone oxidoreductase)
- APOC4 (apolipoprotein C4)
- MARS1 (methionyl-tRNA synthetase 1)
- HNRNPA3 (heterogeneous nuclear ribonucleoprotein A3)
- B9D2 (B9 domain containing 2)
- HSD17B11 (hydroxysteroid 17-beta dehydrogenase 11)
- NAXD (NAD(P)HX dehydratase)

Down-regulated or lower (71):
NOSIP, FKBP4, AZGP1, INTS9, ANP32A, LHCGR, FOXM1, MAP1A, CPNE3, CHI3L1, CCKBR, IGFBP6, LMF2, FN1, SNHG20, MAP3K12, PAPPA2, PAWR, CD86, KCNJ12, DIPK2B, AZGP1P1, EML3, COG7, CDK10,
CHML, PRPF18, GYG2, DNM1, CEP57, KRT84, GPAA1, ABCF1, CCNC, IDH2, HOXD10, FOXN1, CD84, IL13RA1, NR0B1, NCK2, CDK1, MAPKAPK2, AOAH, CD8A, ARHGAP22, CDC16, PLPBP, WASHC3, IMPG1,
KIFBP, ARHGAP19, BABAM2, CHMP6, CPSF7, KAT7, SESN1, ITGA2B, IREB2, CPOX, PRY, OPLAH, C6orf62, KHDRBS3, CLEC16A, LAMA5, BRCA1, CD7, RTN2, PRSS23, ITCH

Gene list: CPC006 LOVO 6H-dl-pdmp-64.0
